Perturbed factor: RUNX1 (DataSet_01_343)
Species: Homo sapiens
Database: KnockTF
Method: differential expression after knockdown or knockout of a transcription factor or cofactor; direction is not given

Most changed genes, in the source's order (500):
ANKFN1, SNORA38B, MIR3908, ZNF587, MIR548K, SNORD11B, CD38, SEMA6B, RACGAP1, FBP1, SRD5A1P1, MIR1284, LOC541473, SNORA70E, LOC442028, PTX4, CATSPER2P1, MIR3160-2, SNORA22, ALDH3B2, MIR520A, JPH2, ZNF528, MIR4298, MIR15B,
MIR454, KCNG4, RRN3P1, MSGN1, MIR29C, MIR3691, ESPNP, MIR642A, NCF1C, ZNF701, HLA-DRA, MIR933, SNORD23, MKRN9P, MIR3922, CELF5, PTH2, IGFBPL1, MIR3147, SNORD56B, HTRA1, CXCR3, ATOH1, LOC100129518, MIR3939,
CYP2A7, MIR4279, RAB3A, NT5C1A, KCNMB1, TMEM115, FCER2, THAP10, MIR657, SEL1L3, MIR4266, MIR3622B, DEGS2, TPSAB1, LOC389033, MIR548Y, MIR4302, ZNF680, OIT3, NUAK1, PIP5K1A, SNAR-F, CCT6A3P, MIR4276, CD164L2,
ACVR2B, TLR5, EGR1, SNORD114-31, STX19, AQP7, TSC2, LOC642846, TYRO3P, IGSF8, SELENOM, PTRH1, TARM1, NNAT, DEPP1, CKB, NKIRAS1, SLC6A8, CACNG8, AVP, IL31RA, CFP, ABCC6P1, MIR130B, ACSM2A,
SLC6A12, FAM133B, MIR521-2, KIR2DL3, MIR3138, S1PR5, CES3, SNORA80A, MAP1LC3B2, ADAMTS7, TMEM204, RGL1, SNORA16B, SBDSP1, ADIRF, C1QTNF8, MATN3, SLC2A5, SLC46A1, DNM3, GPR32, CTAG2, ACTA1, TMEM132A, LOC440173,
ZNF84, SPSB2, IGF1, ITM2A, KCNRG, CFC1, MIR596, MIR1226, PER1, SCARNA8, HTR1F, TEX13B, DTD2, PCDH17, ITGAX, PHOX2B, MIR520F, COX6A2, ATP4B, MST1, SYT13, SMIM3, CELA2A, SNAR-I, GLI2,
MYADML2, RPIA, ZNF117, LOC284632, AQP3, FZD9, PCDH9, TLE2, LOC100240735, MED27, LOC338739, SERPINF1, TTC36, STAG3L4, CD68, CCL23, GH1, FGFR3, RPS7P5, PID1, NFIB, ZNF486, ALOX12, AK3, MIRLET7A1,
SIRPG, FAM53A, DNAAF19, ACSL1, CLEC10A, OR52W1, SNORA14B, USP18, MIR218-1, ZNF320, LILRA5, MIR550A1, IL20RB, CMTM5, GPHRA, COL8A2, GUCA2A, CLHC1, EBF3, PDE9A, SLC26A1, ZNF726, LOC100505478, LOC100129083, TREML4,
ZNF107, NTRK1, PGPEP1L, SMOX, KRT38, ZNF280A, PRDM9, MIR31, FAM106A, CCL5, C17orf67, ACTL8, MIR648, GAL, TMEM156, RAB33B, YWHAEP7, BASP1, ZNF585A, SMIM14, H2AC17, MIR4251, APOL4, MYF5, OXT,
MIR3199-2, THBD, DNAJB8, LDLR, MUC20, PVRIG, VPREB1, KRTAP5-2, ZNF792, MIR505, MSI1, PA2G4P4, MIR3936, KRT8, LOC100132077, FGF22, H2BC15, RAD51AP2, SORL1, GPC3, MIR654, HOXA11, COL4A4, FBLN2, MIR4299,
MIA2, DIO1, KLRC3, MIR520C, NOS1, TGM6, MS4A2, LOC344967, CARNMT1, OGN, SYCP2, ROCK1P1, SCRT1, MIR4292, MIR29B1, PIH1D2, DCAF4L2, SCN4B, RGMB, LOC100498859, MIR132, MIR3175, PDGFC, LOXL2, APLP2,
CXCR2, WDR4, ICAM3, HLA-DOB, CLU, CYP4A11, TPI1P2, N4BP2L2-IT2, CHRNA9, PRAM1, RAP2A, MIR107, LOC100129138, CD70, ACMSD, MIR877, LRFN1, ECEL1, KLF6, MIR885, MIR573, MRGPRX2, ALDH1L2, SNORD111B, AVPR1B,
SPATA31C1, UTS2R, NRBP2, LINC03042, SNX10, OR5C1, MYBPH, H2BC1, OR11H1, HAGHL, CRISPLD2, MIR628, LOC644656, SNAPC2, H3C10, TLCD3B, MIR548C, PYDC1, GPR149, ZNF736, MYH6, LDB2, ZNF286B, MS4A5, OR7E156P,
GRN, FCER1A, CIMAP1B, GULP1, DENND6B, LOC641367, GABRR2, LRRC25, ZNF619, BMP10, TBX1, HLA-B, PELI1, CSHL1, ZFP14, TCF15, NCF2, SNORA23, SNORA79, SVBP, DYNLT4, SPDYE5, HNRNPA3P1, BEGAIN, BBOF1,
HTR1D, MIR1185-2, MIR744, BEND6, COLEC11, MCTS1, ZG16, C3orf22, ZNF204P, CITED4, KDM4B, CILP, POTED, APOBEC3A, BTN3A3, KRT2, PCDH12, AKR7A3, OR10T2, PTAFR, STK17B, MIR3926-2, DACT2, LOC100127983, IGFL1,
HIGD1B, ZNF90, HR, TRNP1, DENND10, SNORD114-14, PALD1, LOC285033, NDFIP1, CRCT1, MIR212, TECTA, DEFB132, LOC285629, ADRB3, LOC100130155, DUSP1, INCA1, KCNA5, ZNF497, TLE5, SCARNA15, HTR6, C20orf144, NRXN2,
PRM1, ADAMTSL2, CRIPTO, C3, LRRC47, FBXO43, B4GALT6, VAT1, PRCD, CCDC50, MIR519E, STAG3, SNORA74B, NCF1B, HHIPL1, CCDC88B, GPER1, H2BC8, MLF1, IRAK1BP1, MANSC1, DIPK1C, PRR29, MIR4316, LOC283033,
FCMR, NINJ2, SRL, RIPPLY1, ADA2, MIR526B, SERHL, TVP23B, GZMH, NUTM2G, SYN3, ALLC, LAT, SNORA55, OR6Y1, IFI6, KRTAP4-8, MIR194-1, PSMG3-AS1, MIR497, LOC440563, ANKRD37, LRRC26, NAB2, PROK2,
ACP3, LINC00619, PDGFB, LOC646938, FBXW4P1, CABP7, BAAT, CRIM1, CT47B1, USP6, WT1, SLC6A10P, ANKRD36BP1, PEAK3, LRRC56, MIR125B1, PITX3, ICOSLG, CLCNKB, VAX1, AACSP1, FUT9, GCH1, MRGPRF, SNAPC5,
TAS2R41, FLJ42627, TRIM2, ABTB2, FIRRM, LOC100190938, ESRP2, LOC401127, AANAT, GUCA1B, HAPLN2, MT1DP, SLC10A2, INPP1, DNAJC4, MIR494, NFE2, TNF, SPATA31D5P, YBX2, CHAC2, KRTAP12-2, TSSK4, GPT2, GNG5
